Organism: Homo sapiens
Source: Enrichr library LINCS L1000 Chem Pert
Set type: genes differentially expressed after treatment with a drug or compound
Resource: https://clue.io/

Up-regulated or higher (138):
SPARCL1, SH3BP5, CHI3L1, CP, ASPN, RASGRP1, GPX3, MEF2C, ERBB4, ECM1, ABCA1, ATP2B1, KCNJ2, CD84, PDGFRA, PCK1, APOE, SULF1, LRRC17, MECOM, IKZF1, ME1, PLPP3, REEP5, CPE,
GPNMB, TPP1, STC1, RNASE4, TF, CFI, CADM1, ESR1, BSG, MXI1, AP3S1, LDOC1, NTM, CCL20, P4HA1, SLC16A7, MEIS2, EIF5A, TRD, ADD3, NOX4, ADIPOQ, KCTD12, IFITM1, MDK,
MXRA7, CD99, COL11A1, PTPRC, ITGAV, GSN, ATXN1, ALDH5A1, COLEC12, CD34, TCF4, BNIP3L, PLVAP, HLA-B, G0S2, SERPINF1, HILPDA, SERPING1, GSTM3, ACKR3, ITM2A, TXNIP, VAMP7, PLPPR4, MAN2A1,
FHL1, MFAP2, ATP6AP1, CYBA, ALDOC, FABP4, SCD5, EGFL6, SFRP4, SLC25A36, F13A1, CFB, LTBP1, ATG12, IGFBP3, ENO2, CILP, MYLK, CTTN, RELN, COL6A1, IL1R1, HLA-DQA1, NDRG1, SDC2,
MXRA5, TFPI, VTCN1, A2M, ANGPTL2, RBP1, IGFBP5, CCL5, HLA-DQB1, HBB, EPAS1, COL5A2, PLIN1, ALDH6A1, LOX, TIMP3, H1-2, TYROBP, AQP1, RGS5, PIK3R3, DSP, CEP70, TSPAN7, CYP1A1,
RAMP1, PTGS1, EGR1, CDH3, FCGR2B, SCD, IGFBP2, SSR4, TMEM45A, PLOD2, PRSS21, OPTN, RBP4

Down-regulated or lower (91):
EIF2S1, NET1, NPY1R, KRT15, HSPA8, LDLR, HSP90AA1, TIPARP, MYC, HSPH1, TXLNA, DNAJA1, KRT23, DPYSL2, TCP1, FBL, TRIP6, FABP5, JMJD6, U2AF1, MCL1, MAFF, NOP16, EIF3B, CEACAM5,
MICALL1, MTHFD2, DDIT4, CDC20, AGTR1, TYMS, PLAC8, CCNA2, TUBA4A, MCM3, CSE1L, KIF14, RNPS1, HEATR1, BAZ1A, AKR1B10, CCT3, CLTA, CARD10, WEE1, PSMG1, SUV39H1, USP22, MKNK2, ASCC3,
S100A2, IMPA2, H2AZ1, NOP56, HOXA5, KRT7, DNAJB1, SERPINB5, SFN, PNP, GDF15, CKS2, ISG20L2, CDK1, RAE1, PCLAF, VAPA, SPINK1, FOSL1, SNAP25, SLIRP, EIF5A, JADE2, MCM5, RRM2,
NUP62, MELK, GCH1, KLF4, TIMM9, VCP, PPP2R2A, LBR, CDC25B, HNRNPAB, CACYBP, UBE2S, PCNA, C1orf116, ADRB2, EIF4E

Gene list: LJP006 MCF10A 24H-CGP-60474-1.11
